Organism: Homo sapiens
Source: Enrichr library LINCS L1000 Chem Pert
Set type: genes differentially expressed after treatment with a drug or compound
Resource: https://clue.io/

Up-regulated or higher (99):
AAGAB AAK1 ABCD3 ACLY ACTG1 ADAM10 ADGRB1 ADH5 AK2 ALMS1 AMDHD2 ANP32A AP1S1 AP2S1 APEH APMAP ARHGAP28 ASMT ASRGL1 ATF4 ATP2B1 ATXN1 BAHD1 BLK BTBD2
BTBD3 C2CD5 C5 CA4 CACNB1 CAPG CARMIL1 CASP10 CBLL1 CCDC81 CCL17 CCL25 CD40 CDH3 CEP76 CGREF1 CLDN7 CLN5 COL8A2 CPNE6 CROCCP3 CUL5 CYP2J2 DENR DNAH9
DNTTIP2 EIF1AX EIF4B EIF6 EMC7 ENDOU ERAP1 ERLIN1 ESR1 FAM13B FBXL12 FOXO4 FTSJ1 GINS2 GPD2 GPR22 GRID2 HCFC2 HDAC6 HEMK1 HEY1 HSD17B11 IFNA2 JUN KAZALD1
KIF5C LMF2 LSM14A MNAT1 MSX1 NALF2 NOL7 NPC1 P2RY14 PHKB PPIB PPIC PPID PTPN13 RNASEH2A RRP8 SLC30A10 SLC38A6 SMYD3 STX1A TRIM13 UBE2C UBQLN2 USP22

Down-regulated or lower (61):
HSPH1, DAG1, COPZ2, MELK, ETF1, CORO1A, MBNL1, EGFR, LIMK2, DICER1, EML3, STAT5B, ASF1A, ALOX5, KIRREL1, CTTN, RPA1, AKR1C3, B4GALT4, ENOPH1, DTL, ZNF586, BSPRY, MYBL2, DLEC1,
LHX1, ATP6V1F, TXNRD1, AHNAK, ASIC2, ADK, ADCK2, KAZN, NRG1, REEP4, KLHL22, ARHGDIA, CENPC, HFE, NPEPL1, HMOX1, INHBA, ASPH, PTPN21, AICDA, DYNLT3, RREB1, IGHM, RAB11B, NR0B2,
CAPRIN1, PPIL2, CDK16, FAM182B, CLEC16A, DDX19A, ATG9A, COQ9, SLCO5A1, NR0B1, AASS

Gene set: CPC006 NCIH596 6H-BRD-K73261812-10.0
